Set: CRCGN011_HEPG2_24H:C07
Species: Homo sapiens
Database: Harmonizome dataset Carcinogenome Chemical Perturbation Carcinogenicity Signatures
Description: caprolactam 40.0 um perturbation at 24 h in HEPG2 (Carcinogenome)
Set type: small molecule perturbation
Association: gene-small molecule perturbation associations by differential expression of gene following small molecule perturbation
Measurement: gene expression by L1000 assay

Increased expression (71):
ADGRE5 LCN2 INPP4B CIAO3 SUV39H1 CSK ABHD4 E2F2 MYLK SNAP25 NR3C1 RRS1 WDTC1 GPER1 MLLT11 CHN1 DCUN1D4 DYRK3 JADE2 RIC8A TBX21 TCEA2 ACAD10 S1PR4 SIRT3
ETHE1 PTPN7 HLA-DRA DIPK1A CRADD UGP2 RIDA IKZF1 SOCS2 EMC2 SDK2 CCL17 EIF1B GP1BA PRX YPEL5 TNFSF14 CEBPZ VAMP1 CYCS UBE2L6 GATA2 BIRC2 GNB3 BORCS8
E2F4 GPATCH8 ZNF747 LAX1 SFXN1 HTRA2 IKBKE PSG5 RGCC CCL1 TREML2 ZBTB32 TERF2 HMOX1 KIR2DL5A LRRC8D PSG2 REEP2 CRIPT TCAP OXLD1

Decreased expression (53):
YTHDF1, RPN1, IARS2, HACD3, ST6GALNAC2, DNM1L, TARBP1, ITGAE, KDM3A, CNDP2, CASP7, CHMP4B, ADI1, MAPK13, MAP7, FABP5, GNA11, ZNF274, COPG1, YME1L1, GNAS, LOC124907782, CTNND1, AZGP1, GDF15,
TLE1, SLC35F2, SLC25A13, ERBB2, NGRN, HEATR1, STT3A, SAE1, BAG4, GGA2, TOMM6, FAM50A, CCNJ, SNRPG, COL9A3, CAVIN1, POGK, XPO4, SOCS6, NDUFB2, CCL23, RTN3, NUTF2, MEX3D, HOXA5,
DNAJC15, LSM5, FIS1
